Organism: Homo sapiens
Source: Harmonizome dataset Tahoe Therapeutics Tahoe 100M Perturbation Atlas
Set type: drug perturbation
Association: gene-drug perturbation associations by differential expression of gene following drug perturbation
Measurement: gene expression by RNA-seq

Increased expression (100):
PDE4D, AHNAK, EEF1A1, EZR, HDAC9, HSP90AA1, ZEB1, ANXA1, TMSB4X, HNRNPA2B1, PDGFC, SCD, SPATS2L, CRIM1, PDE4B, HSPA8, SPTAN1, EXT1, TM4SF1, ZNF608, PPP1R15A, EGFR, DSCAM, NUFIP2, TEAD1,
MYO5C, MYOF, MACF1, JUN, NCEH1, ASCC3, ITGB1, CORO1C, RPS6KA3, SQSTM1, APLP2, EIF4A2, HUWE1, SGMS2, RPL7, FNIP1, KLF6, GLI2, DYNC1H1, HIVEP2, BMP10, TACC2, NFAT5, CANX, FAT1,
HSP90AB1, HSPH1, CREB5, RPS8, NAP1L1, BACH2, HNRNPU, CLIP1, ZNF217, ERC2, ZBTB38, LMCD1, EIF3H, PUM1, RFX3, GALNT5, SPTBN1, LPP, KMT2E, ZFAND3, ANLN, PRKDC, SOX6, ARHGEF10, SMAD3,
PGK1, PPP6R3, EEF2, RPL26, DIAPH1, YWHAE, CTBP2, IFI16, KMT2C, KAT6A, CUL3, RAB27B, NPM1, CRY1, SPAG9, CD55, RAPGEF6, SON, RLF, DYRK1A, VPS13B, XRN2, STK4, CDK13, EIF3J

Decreased expression (100):
PTMA, GAPDH, PKM, POTEF, RBMS3, IMMP2L, S100A6, PFN1, NUCKS1, S100A4, ENO2, TXNRD1, RPL35A, FTL, GNAS, IGF2, RPS19, RPLP1, SMC3, TMSB10, ACTG1, PTMS, ERO1A, FAM162A, SHC1,
TOP2A, MT2A, RPS24, FOXP1, CCND1, PNISR, CBX3, HSPB1, RPL31, RPL28, KHDRBS1, RHOA, SEMA3A, TOMM20, HMGA1, EVI5, RPLP0, RPS25, CACNB4, ATP1B3, MYL12B, CITED2, RPLP2, P4HB, RPS14,
KPNB1, GCLM, S100A9, RBPJ, RPS23, RPL9, RPL11, RPL27A, HSPD1, RPL23, RPL37A, GARS1, IBTK, HSP90B1, PRDX2, RPS21, HLA-B, RBM25, ZFP36L1, CNOT6L, SBF2, CCNL1, PDIA3, ARID2, UBE2K,
RPL36A, UQCRB, DSTN, STAT1, TMEM158, VDAC1, HNRNPD, RPL30, LUC7L2, RYR2, SLC25A5, IRX2, TPX2, SRRM2, SMIM44, SLC38A2, NEBL, TPI1, TOB1, ZRANB2, DGKH, RPL32, LMAN1, CCNI, TCERG1

Gene list: ML264_SNU-1
ML264 perturbation in SNU-1 cell line (Tahoe Therapeutics)
